# Fluocinolone Acetonide-2.5 mg/kg in Corn Oil-Rat-Kidney-5d

Organism: Rattus norvegicus
Source: Enrichr library DrugMatrix
Set type: genes differentially expressed in rat or human cells and tissues after a compound
Resource: https://ntp.niehs.nih.gov/drugmatrix/

Up-regulated or higher (340):
C1qb, Mgmt, Pip4p2, Stat3, Cyp2e1, Vdac3, Cbr4, Ca2, Rnpep, Hprt1, Ppp6c, Pnp, Mrps23, Slc7a7, Atp5po, Gp2, Ppa1, Inmt, Pxmp2, Creg1, Adh1c, Cyb5b, Ikzf5, Depp1, Abcb11,
Ctsd, Xylb, Vdac2, Atp6v1a, Cisd3, Adhfe1, Psmd6, Rgs2, Tmod1, Gars1, Npm1, Hbs1l, Cyp26b1, Dpp7, Id1, Mfge8, Rps20, Tagln, Mtarc2, Slc3a2, Dgkg, Plbd2, Nfe2l2, Acox1, Ak4,
C1qbp, Mfn1, Odc1, Ankrd37, Btg2, Slc22a1, Ndufb8, Acta2, Ahcy, Mtm1, Mrpl18, Upb1, Acad8, Ier2, Cstb, Itgav, Cxcl11, Wdr1, Mccc1, Cdv3l1, Echs1, Cxcl1, Dstn, G0s2, Hadh,
Pgam1, Hspe1, Kgd4, Atp1b1, Ctsf, Sephs1, Aldh3a2, Epcam, Rab11a, Crot, Cd63, Wfdc2, Nek6, Cryab, Cdc42, Cdkn1a, Mrpl17, Mrps12, Atp6ap2, Mrps9, Furin, S100a9, Mcee, Ugdh, Ldhb,
Use1, Abhd17c, Pmvk, Zcchc7, Ndrg1, Atp5pb, Comt, Psma6, Bpnt1, Lamtor2, Ndufs2, Fmo1, Sik1, Defb1, Tmem9b, Sult1a1, Exosc5, Azgp1, Immt, Klk1b3, Slc22a19, Pttg1ip, Gstm1, Gsta3, Tor1b, Mrpl15,
Cotl1, Nme2, Tst, Fos, Mrps30, Mpdu1, Junb, Cubn, Afg3l2, Mrpl28, Fh, Nlrp6, Stard10, Egln1, Galnt2, Eif2b4, RGD1565889, Sar1b, Ddc, Tmem50b, Fkbp5, Pah, Hmox1, Mrps33, Cideb,
Sod2, Ifrd1, Uap1l1, Cpd, Cdhr5, Timm23, Enpp3, Uggt1, Atp6v1f, Atp5f1a, Vmp1, Acadvl, Lcn2, LOC120101643, Vegfa, Glul, Selenbp1, Acat1, Rps6kl1, Cyp4a8, Gabarap, Stradb, Nr1h3, Ugp2, Cxcl10,
Stmp1, Hikeshi, Diaph1, Ndufs7, Lrpprc, Dusp5, Cox7a2l, Rps10, Nat8f3, Ndufa5, Degs1, Acp2, Mrps18b, Atp5f1c, Bsg, Gpx3, Ethe1, Dlat, Gbe1, Rpl6, Lamp1, Plin3, Zfp36l1, Gsta2, Chchd4,
Tnfsf13, Cdo1, Ehhadh, Dynll2, Tspan3, Gclm, Taldo1, Rpl23, Mrps7, Atp5f1d, Trak1, Calb1, Cpeb4, Slc37a4, Ppp1r3c, Slc6a12, Rtl8a, Itprid2, Esd, Slc40a1, Tmem252, Ndufb5, Hacl1, Dgat2, RGD1564906,
Snx5, Plpbp, Clpx, Plekhb2, Gadd45a, Ipmk, Sdcbp, Trappc6a, Wls, LOC679725, Serpini2, Kat2b, Fah, Ldhd, Tcp1, Slc25a25, Dnpep, Ppargc1a, Pnpla2, Grpel1, Manba, Sdhb, Gdf15, Msrb1, Fuca1,
Per1, Slc4a4, Rpl10, Pgk1, Rps6, RT1-DMa, Tmem126a, Psma4, Egr1, Rnasek, Pck1, F3, Epb41l5, Alb, Aifm1, Shmt2, Atp5mc3, Ppif, Dhtkd1, Pigr, Pyroxd2, Nit1, Gpx2, Atp5mc1, Bdh2,
G6pc1, Ldha, Tsc22d4, Tpt1, Jun, Zfp36, Swi5, Gchfr, Psat1, Auh, Selenop, Hp, Fahd2a, Mrps35, Tns1, Apoc1, Rars2, Thap12, Gamt, Etf1, Rmdn3, Prodh1, Orai1, Cox5a, Klf6,
Glyatl2, Ldhal1, RGD1561181, Hspa8, Slc27a2, Arid2, Uqcrc2, Cib1, Mdh2, Sulf2, Slc25a3, Idh3g, Gldc, Spsb1, Ltap1, Slc2a2, Lyplal1, Timm8a1, Ammecr1l, Ndufa10l1, Gnmt, As3mt, Decr1, Ftcd, Adi1,
Hspa4, Atp6v1h, Kynu, Apoe, Ndfip1, Atf3, Sds, Pnrc1, Trap1, Cisd1, Serp1, Rab24, Suclg1, Cebpd

Down-regulated or lower (260):
Ppfia4, Kifc1, Pkig, Iah1, Tmem150a, Cndp1, Abhd14a, Mesd, Coprs, LOC302085, Slc38a2, Slc25a30, Atp5mc2, Rhoa, Sult1c2a, Gstt3, Ppp1r1a, Nrep, Id3, Sft2d2, Sert1, Tceal9, Gfm1, Popdc2, C10h5orf15,
S100a4, Pecr, Spp2, Col18a1, Nid2, Ces1c, Bkgd, Kdelr1, Col4a1, Cltrn, Fhl1, Cdh1, Anxa5, Rnls, Son, Ankrd13c, Ndufb11, Copg1, Akr1b1, Gnb1, Rps15, Umod, Aspa, Gucy1b2, Itm2c,
Rrp7a, Msmo1, Psph, Mpc1, Rpsa, Agxt2, Cryz, Lrpap1, Acads, Nlgn2, Ninj1, Glb1, Nedd4, Flna, Slc39a8, Guk1, Uqcrh, Eci3, Mgat4b, LOC103690178, Hspa5, Wbp2, Pllp, Pklr, Rps3a,
Pccb, Dcn, Tmem14c, Uty, Sostdc1, Anpep, Slc3a1, Nt5e, Oplah, Eln, Cxcl16, Hnmt, Fibp, Lrp2, Kmt5a, Septin4, Grhpr, Glmp, Kcna2, Fhl2, Slco1a1, Prss8, Luc7l2, Tmem183a, Vps51,
Nr2f6, Pts, Cd74, H1f0, Cux1-ps1, PTHR1, Dcxr, Psme1, Dus1l, Nptxr, Pgap6, S100a16, Ltbp4, Rnf5, Calm3, Hpgd, Atg12, Atrnl1, Ndufb7, Khk, Folr1, Larp4b, Acss2, Arf4, Spon1,
LOC690109, Slc7a12, Myh9, Hsbp1, Tmem256, Eef2, Atp1b3, Polr2f, Rbp1, Akr7a3, Krt7, Tpcn1, Ip6k1, Galnt11, Papss1, Palm2akap2, Rps19, Prlr, LOC120102456, Fbln5, Cxcl12, Cela1, Glod5, Slco1a8, Pth2r,
Tsc22d1, Rab29, Rpl39, Ppp1cc, Tff3, Rpl29, Fads1, Cmbl, Nudt4, Igsf11, Gpm6a, Espn, Sparc, Bgn, Dio1, Enpep, Ezr, Aspg, Camk2n1, Eps8, Akr1a1, Egf, Cib2, Apcs, Fmo3,
Slc22a12, Rdh16, Slc6a18, Pitpnb, Bri3, Cx3cl1, Hoga1, Hadhb, Snrpb, Slc29a3, Cfl1, Hpn, Tmem50a, Rpl32, Slc22a2, Hao2, Psmb3, Fth1, RT1-Da, Adora3, Nherf1, Slc22a18, Crym, Dusp7, Slc25a10,
Ibsp, Alad, Hmga2, Rida, Stmn1, Rps17, UGT1A6, Snx6, Osgin1, Amfr, Sod1, Tln1, Gng13, Smad5, Tacr1, Fxyd2, Spats2, Csrp1, Col6a3, Pabir1, Gstp1, LOC100910973, Gatm, Rreb1, Ap2m1,
Fbxo9, Rnaset2, Arl2bp, LOC100125365, Ivns1abp, Cycs, Acy1, Fahd1, Hexa, Mbd3, Ctdsp1, Isyna1, Cox7b, Chd3, Marchf6, Aadat, Vps25, Gclc, Igfbp5, Micos10, Emc10, Acadl, Ndufb10, HIST1H4B, Bach1,
Chst10, Acsm2, Il33, Mgp, Haao, Prph, Pcolce, Snx3, Cltc, Lactb2
